Gene set: CPC003 HCC515 24H-ppt-10.0
Species: Homo sapiens
Database: Enrichr library LINCS L1000 Chem Pert
Set type: genes differentially expressed after treatment with a drug or compound
Resource: https://clue.io/

Up-regulated or higher (73):
CXCR5, APMAP, NRIP3, MAPKBP1, MYCBP2, DYNC1LI2, PSMD10, HTR5A, ATP6V0A2, CXCR4, PDGFRA, TCP10L3, TNFRSF9, ITGA8, ST8SIA3, INTS9, PRPF18, PGAM1, CDC14B, PCNA, CRTAP, RPS6KB1, DTX2, ELK4, ZNF493,
CCND2, IL12A, NPY, ARHGEF3, CPSF4, ABCB6, STUM, CEP76, ANK2, FSD1, FBXO24, TRAM2, GPATCH1, ETAA1, KCNQ2, NOX1, KIR3DL1, CEP104, CUL4B, GABPB1, ZNF407, YME1L1, ATP2B3, IL16, LGI1,
PLPBP, UBR7, TCF12, HLF, IFT122, TCTN1, PGGT1B, ENPP1, NCAM1, COL4A3, KLHL9, BTF3P11, CHRDL1, TBC1D1, ORC1, TAPBPL, TXNRD1, LAMP2, BAG3, TJAP1, TGFBR2, LSM14A, BET1

Down-regulated or lower (50):
ABCA5, ACO2, ACSBG1, ADCK2, AKR1C1, AKTIP, AP1M2, ARHGAP15, ARHGAP25, ARL4C, ATXN10, BAHCC1, BCAT1, BCAT2, BCL2, BLOC1S1, BMAL1, BRAP, BTC, CAT, CDKN1C, CDKN2D, CEP135, CHRNG, CLDN7,
CMPK1, CPNE3, CREBBP, CREBZF, DEPDC5, EHD1, EPB41L1, ESS2, GRTP1, GUF1, GZMK, HSD17B11, NFX1, NOLC1, PLXNA1, PLXND1, RETREG2, RRN3, SLC22A1, SLC38A6, SLC3A2, SLITRK2, SSTR3, TEFM, ZMIZ1
